# ERBB2 OE HUMAN GSE43730 SAMPLE 358

Organism: Homo sapiens
Source: KEA3, kinase perturbations GEO library
Content: genes that change after a single kinase is perturbed (GEO study)

Genes (337):
TGM1, DGKA, AQP3, ARHGEF3, INHBA, IFNK, NUAK2, KRT14, PRSS12, IL20RB, AP1M2, TSPAN13, IGFL1, RASEF, TMEM117, RNU5A-1, THSD1, KRT10, GRK3, IRF6, EDN1, A2ML1, CALB1, INPP4B, MAPK6,
ANK3, NDST1, ST14, ZNF487, TRIM29, KCNJ15, FGFR2, IL1B, POF1B, NTF4, HIVEP2, KRT81, CCDC80, OSBP2, PYGL, OCR1, ABCA12, PTAFR, GSTP1, GM2A, CSTA, KLK7, KLK6, VGLL3, HOOK1,
SERPINB5, TP63, HSPB1, WFDC2, SLC28A3, TAGLN, DHRS3, LINC00665, BTBD10, DENND2C, DGCR11, RNF180, NECTIN1, FAP, C1orf74, S100A14, BDKRB1, ITGB6, GSDME, RASA4, FLRT3, TNFAIP3, SAMD9, P3H2, TCF7L1,
ZBED2, LIMA1, STYK1, PRXL2A, GPRC5D, SLC7A11, ERVMER34-1, FOLH1, RAPGEF5, SNAI2, C1orf54, TTC39B, MAST4, ZNF165, SPRR1B, TANC2, SDC4, SERPINB3, ANXA8, L1CAM, SLPI, CA2, ZBTB20, MR1, TACSTD2,
FGFBP1, CLDN7, BMP2, CKMT1A, KRT17, IGFBP7, CYP4F11, NCF2, DSG1, C1orf116, FRMD4B, SRPX2, MINDY2, RNF125, SNORD7, DHRS1, SLC36A1, RAB38, TCN1, LAD1, MARVELD2, SLC16A2, KRT16P3, GRHL3, KLF6,
ANKRD20A9P, DAAM1, ZNF417, CCND2, PELI1, FXYD3, TMEM154, IL1A, SRGAP3, TC2N, TIMP3, SPRR2A, NRG1, NBPF22P, KLF7, SLC44A5, PLXDC2, OCLN, ANKRD22, PDGFD, SERPINB13, MFAP5, RND3, CDKL2, CXCL16,
CSMD3, CLDN1, SAA1, LOC100129940, GPAM, DHRS7, TPRG1, CREB5, MAP7, TMC7, FST, DNAAF9, LYST, MOB3B, LCP1, FAM25C, C1orf210, TLL1, GJB5, GRIP1, FLJ16734, TMEM14EP, CES2, ANO4, PATJ,
KLF4, SND1-IT1, STAG3L4, PI3, SGK1, CA12, DSG3, GAREM1, COBLL1, RABGGTA, SERPINB2, ELOVL7, PSTPIP2, DUOX1, MACC1, EXPH5, SLC16A9, KIF13A, TP53I3, ASNS, IFIH1, MYO5B, RAET1E, GNA15, LHFPL6,
GRB14, KRT6A, KCNJ13, ITGB4, GCNT4, GRAMD2B, TSPAN1, LOC157740, ROBO1, PTPN13, LRATD2, IL18, PIK3C2G, BHLHE40, MCC, C1orf21, XDH, CD24, LAMC2, PGM2L1, ALDOC, SLC3A2, RGS2, CDH1, KITLG,
ADAM21P1, SERINC2, CDH3, CLMN, RNF144B, SFN, HOMER2, TRIML2, LAMA3, COL17A1, TSTD1, SPRR3, SPRR1A, PRDM1, TNFSF15, MIR205HG, PERP, DSERG1, MMP28, HBEGF, MFSD2A, EIF4E3, DSC3, FAT2, FGD6,
SCEL, NIPAL1, MYO1D, LAMB3, IL1RN, KRT17P5, PLK2, THRB, GPR87, JUP, RIMKLB, DSC2, PALMD, RHOD, PSG4, ZNF750, KLK10, CTSV, MTSS1, FLRT2, AMPD3, CLCA2, MISP, SLC47A1, GPM6B,
DAPP1, ARL15, BTG2, TRAF3IP3, PRKCH, FRMD6, PLD5, MUC16, HERC6, CLTB, AJUBA, LITAF, RASSF9, CMKLR2, NDRG1, PAK6, CFAP20DC, SCD5, RNF19B, SLC7A5, ADRB2, FRK, EPCAM, ANK2, RNF141,
RBM11, KRT6B, ZNF420, SH3BGRL2, SNRPA1, KLF8, INPP5D, PTPRZ1, MPZL2, LOC100131581, SPRR2D, ATP6V0A4, BAMBI, ESRP1, ERVW-1, LIPG, SYT14, COBL, EPB41L4A, SACK1B, RNF152, MYO1E, SPINT2, PCDHB14, FBLN1,
B4GALT4, S100A7, AFAP1L2, ZNF204P, AZGP1, TAB3, SVEP1, VSNL1, FIG4, LOC100130876, NFIA, SAT1
